# Il10 KO mouse GSE39859 sample 1096

Organism: Mus musculus
Source: Enrichr library Gene Perturbations from GEO
Set type: genes differentially expressed after knockdown, knockout, mutation or overexpression of the named gene
Resource: http://www.ncbi.nlm.nih.gov/geo/

Up-regulated or higher (374):
1700049J03Rik, 1700083H02Rik, 2010106E10Rik, 2510017J16Rik, 2510042O18Rik, 2810459M11Rik, 3110021N24RIK, 3930402G23Rik, 4833417J20Rik, 4930581F22Rik, 4930593A02Rik, 4933430I17Rik, Grp, 5730419F03Rik, 5730521K06Rik, 5830472F04Rik, 6330437I11Rik, 6720475J19Rik, 8430428J23Rik, 9130214F15Rik, 9230110K08Rik, 9630055L06Rik, A1cf, A430085C19, Abcg5,
Ace2, Actl11, Adamts4, Agmat, AI607873, Akr1c18, Alas2, Aldh1a7, Alpi, Ang, Ang2, Ang4, Ang3, Angptl7, Ankrd37, Anpep, Anxa13, Aoc1, Apoa1, Apoa4, Apoh, Apol7a, Apol9a, Apol9b, Arl4d,
Armc3, Aspn, Atp5mj, B2m, BC006965, BC048507, BC048679, Bmp8b, Bst1, Bst2, C530042K13Rik, C730045O03Rik, Calcb, Casp4, Cby2, Ccl5, Ccl8, Cd8b1, Cdk5r2, Ceacam18, Cebpzos, Ces2g, Cfap52, Chic1, Chrm4,
Cimap1b, Clca1, Cldn8, Clec10a, Clps, Cmbl, Cmpk2, Coq3, Cox17, Cox6b1, Cox7a1, Cox7a2, Cox7c, Creb3l3, Crisp4, Ctla2a, Ctla2b, Cxcr3, Cyp2s1, D130017N08Rik, Ddx60, Defa21, Depp1, Dio3, Dkkl1,
Dmbx1, Dnajb3, Dnajb8, Dnase1, Doc2a, Doc2g, Dppa2, Drgx, Duoxa2, Dusp3, Edn1, Egfbp2, Emc9, Enkur, Entpd4, Epgn, Erdr1x, Evx2, F7, Fabp1, Fabp2, Fabp6, Fam110a, Fam221a, Fbxw17,
Fcgr2b, Fdxacb1, Fhit, Fhl1, Fndc5, Foxq1, G6pc1, Gal3st2, Galr3, Gchfr, Gin1, Gkn3, Glod5, Gm10401, Gm6987, Gm9757, Gm9806, Gm9909, Gpc2, Grin2d, Grpr, Gsdmc, Gsdmc2, Gsdmc3, Gsta1,
Gsta2, H4c6, Hba-a1, Hba-a2, Hbb-bt, Higd1c, Hmox1, Hs6st3, Hsh2d, Ifi27l2b, Ifi44, Ifih1, Ifit1, Ifit1bl1, Ifit2, Ifit3, Ifit3b, Igh-V10, Igh-V7183, Igh-VJ558, Igha, Igkv13-84, Igkv9-120, Il20rb, Immp1l,
Iqcg, Irf7, Isg15, Itln1, Jchain, Kcna1, Kcnh2, Kcnk13, Klk1b16, Klk1b21, Klk1b24, Klk1b4, Klk1b5, Krt9, Krtap21-1, Lamb3, Lars2, Lct, Leap2, Lgals9, Lipc, Lipo1, LOC102633540, LOC544905, Lrat,
Lrmda, Lrrc19, Ly6g6c, Ly96, Lypd2, Mchr1, Mctp2, Mgat5, Mink1, Mogat2, Mov10, Mptx1, Ms4a10, Mst1, mt-Co2, Mt1, Mt2, Mx1, Mx2, Nat8, Ndufa11, Neurod2, Nmu, Nop10, Npm3,
Oas1a, Oas1b, Oas1c, Oas1f, Oas1g, Oas2, Oas3, Oasl1, Oasl2, Ogfr, Or10x4, Or14j6, Or2a54, Or2b2, Or2b2b, Or2g1, Or4e5, Parp12, Pax6, Pax7, Pced1b, Pgk2, Phf11a, Phyhd1, Pigbos1,
Plac8, Plac9, Plekhn1, Plscr2, Pnliprp2, Pou2af2, Pou6f2, Ppp1r13l, Ppp1r27, Pramel39-ps, Prh1, Prss3b, Prss55, Psors1c2, Pgf, Rab7b, Radx, Rap2c, Rasa4, Rbis, Reg4, Retnla, Retnlb, Retnlg, Rhoc,
Rmrp, Rnf213, Rpl14, Rpl34, Rpl36a, Rpl37a, Rpl39, Rps21, Rps4x, Rps7, Rsad2, Rtbdn, Rtp4, Rusc1, Ryr3, S100a3, Sardh, Scin, Scx, Serpinb5, Sis, Slc15a1, Slc15a2, Slc16a3, Slc17a7,
Slc1a1, Slc22a4, Slc23a3, Slc25a37, Slc2a2, Slc2a5, Slc5a11, Slfn2, Slfn3, Slfn4, Slfn5, Smlr1, Smpdl3a, Sofu1, Spats2l, Spink4, Spmip7, Sprr4, Ssc5d, St3gal1, St3gal6, Stk25, Sts, Sucnr1, Sult1c2,
Sult2b1, Sycn, Syt10, Syt6, Tax1bp3, Tbc1d19, Tbpl2, Tcl1b4, Tert, Tfcp2l1, Tfrc, Timm8b, Tlcd2, Tlx2, Tmem106a, Tmem252, Tmem254, Tmem59l, Tnfrsf17, Trex1, Trim30a, Trim30d, Trim68, Trp53inp1, Trpv2,
Trpv3, Trpv6, Ttc3, Ube2l6, Ugt2b5, Unc93a, Usp18, Utp14b, Vash1, Vmn1r237, Vmn1r47, Vps37d, Wfdc17, Wfdc18, Wipf3, Xaf1, Xpnpep2, Zfas1, Zfp383, Zfp429, Zfp628, Zfp653, Zfp763, Zfp984

Down-regulated or lower (225):
2210418O10Rik, 5330426L24Rik, 8430437N05Rik, Abhd17a, Acod1, Adamts12, Adipoq, Ak4, Amigo2, Anp32e, Ap1s3, Areg, Arhgef10l, Art2a, Atoh1, Aurka, B3galt5, BC030867, Bcl3, Best2, Birc5, Bub1b, C130026L21Rik, C2cd4b, Calr,
Capn6, Card14, Ccl17, Ccl2, Ccna2, Ccnb1, Ccnb2, Ccnf, Ccr1l1, Cd164l2, Cd209f, Cd274, Cd5l, Cd74, Cdc20, Celsr1, Ces1g, Ces2a, Cfap95, Cfd, Chga, Chgb, Chi3l1, Chil3, Cidec,
Ciita, Clcf1, Cmah, Col8a1, Creld2, Crygc, Csf1, Cxcl10, Cxcl5, Cxcl9, Cyp1a1, Ahrr, D2hgdh, Dbp, Ddx42, Defb6, Dusp2, Efcab7, Epha2, Fabp4, Fam43a, Fasn, Foxm1, Gabbr2, Gbp11, Gbp2,
Gbp2b, Gbp4, Gbp5, Gbp6, Gbp7, Gbp8, Gfpt1, Gm14325, Gm14326, Gm5512, Gmppa, Gsdma, Gstp1, H2-Ab1, H2-DMa, H2-DMb1, H2-DMb2, H2ax, Hmgn2, Hnrnpm, Hormad1, Hsp90aa1, Hsp90ab1, Hsp90b1, Hspa5,
Hspa8, Hspa9, Hspd1, Hsph1, Iapp, Icam1, Idi2, Ido1, Ifng, Ighe, Igkv19-93, Igkv4-91, Igtp, Iigp1, Il10, Il1b, Inhbb, Insm1, Irgm2, Kcnq3, Kif23, Klf10, Knstrn, Krt6a, L3mbtl2,
Lep, Lmnb1, Ltb, Lyzl1, Mageb5, Mal, Marco, Mcub, Mfge8, Mfsd2a, Mid1, Mki67, Mmp13, Nat3, Nat8l, Ncapd2, Ncaph, Nek2, Nnmt, Nnt, Nodal, Nxpe2, Or52r1, Or9s13, Otor,
Pam, Panct2, Pbk, Pcsk1, Pdia5, Per1, Phgdh, Phospho1, Pigr, Pim3, Pinx1, Pla2g2d, Pla2g5, Plin1, Plk1, Plk3, Plscr1l1, Ccn3, Polr3b, Prc1, Prdm2, Prmt1, Psmb8, Rab6b, Racgap1,
Rbpjl, Rdh16, Reg3b, Reg3g, Retn, Rgcc, S100a9, S100g, Sae1, Scart1, Scd2, Sct, Serpina3f, Serpina3g, Sh3pxd2a, Slamf8, Slc10a2, Gda, Slc7a10, Slc9a3, Slurp1, Snx10, Socs3, Spata32, Srrm3,
Ssty2, Steep1, Stra6, Tex15, Tgtp1, Thrsp, Tifa, Tmem37, Tph1, Tpx2, Trarg1, Trim15, Trpm6, Urad, Uts2r, Vcp, Vmn1r225, Vmn2r14, Wars1, Wdfy1, Wif1, Xlr3c, Zc3h11a, Zg16

Study: GSE39859
